# Genes Down-Regulated In Expression In Striatum Of 5 Mon R6/2 HD Mice GSE26317

Organism: Mus musculus
Source: Enrichr library HDSigDB Mouse 2021
Set type: gene signatures collected for Huntington's disease research
Resource: https://www.hdinhd.org/

Genes (306):
Lzts3, Acat2, Tesc, Rspo1, Serpind1, Tst, Metrn, Shisa2, Jak1, Acss1, Gldc, Mt3, Jcad, Arhgap33, St6galnac3, Cep128, Trib3, Bhlhe40, Upb1, Itga10, Igsf21, Gzf1, Penk, Gstm2, Cdc42ep4,
Ndufs3, Hey1, Efhd1, Ryr3, Traip, Gpr6, Clspn, Rgs11, Mgat4b, Dio2, St8sia3, Nrarp, Gzmm, Plxnb1, Tmprss6, Apoc3, Clmn, Pcsk2, Slc24a4, Gtf3c4, Slc1a2, Ddit4l, Cldn23, Ido1, Rbck1,
Sparcl1, Lynx1, Ap1s1, Aco2, Plk5, Gp1bb, Deptor, Ptp4a2, Shf, Papln, Cdk2ap1rt, Crocc, Dnajc2, Ppp2r2a, C3, Plekhg4, Il33, Wnt7a, Gga2, Sbsn, Nr1d1, Tacr1, Hrk, Pdp1, Itga5,
Swap70, Cic, Rgs12, Hes5, Hbegf, Foxo1, Rgs14, Ntrk3, Ppp1r1b, Pou3f1, Copg1, Gpr146, Tpo, Zfyve28, Fa2h, Sntb2, Spata2l, Bmper, Ppp1ca, Cdyl, Tmod1, Slc27a3, Krt9, Slc27a1, Atp1a2,
Gabrd, Arhgap10, Chat, Rad9a, Atp1b2, Zbtb18, Myo5a, Hebp1, Cldn10, Ephx1, Myo18a, Smarcd1, Arel1, Otof, Kcnip3, Arg2, Atl2, Dnah1, Galnt17, Lin7b, Ppp1r1a, Phkg1, Mal, Pde7b, Kdm4b,
Mobp, Rhobtb2, Akt2, Mtcl1, Spata3, P3h3, Fam78a, Cnksr2, Map3k11, Ryr1, Cap1, Slc11a1, Ivns1abp, C1qtnf12, Homer1, Cd4, Fst, Agfg2, Adamts15, Abcc12, Asic1, Kif27, Timp4, Rorb, Slc7a10,
Glul, Lgi4, Pde10a, Fgfrl1, Camk4, Ebna1bp2, Pgam2, Syne4, Igfbp4, Drd1, Fn3k, Nupr1, Sec14l1, Map3k12, Grin2c, Dmkn, Npas2, Nrgn, Camkk1, Abcc8, Erf, Kcnip2, Gpt, Rfx2, Ablim2,
Lrrc75b, Tpst1, Sh3bgrl3, Drd2, Rnf144a, Kcnk13, Septin3, Armc9, Gnao1, Zbtb8a, Plpp3, Tlnrd1, Ccno, Tbc1d8, Ass1, Rps6ka4, Mapk4, Prima1, Svil, Avpi1, St3gal4, Nhp2, Plekho2, Mas1, Mapk12,
Ppp3ca, Insyn1, Adora2a, Stard10, Ppargc1b, Nr2f6, Kdm4a, Myo3b, Ppp1r16b, Hrh3, Grm4, Ccm2, Jph4, St8sia2, Rbp4, Gsk3b, Srm, Syt9, Il17rc, Cox6a2, Inpp5j, Cacnb2, Phyhip, Adam23, Ntsr2,
Cacng1, Them6, Sema7a, Shank3, Baiap2, Fads2, Fjx1, Arhgef39, Spata21, Agt, Id2, Cmtm5, Rxrg, Fam184b, Scara3, Mtf1, Sipa1l3, Tnfrsf25, Pik3r4, Arf5, Camkk2, Kcnh3, Dlgap3, Lancl1, Cacna2d3,
Lmo2, Syt12, Mfge8, Sorcs2, Anks1b, Nrn1l, Zbed6, Ifrd2, Nnat, Nrep, Ecel1, Camkv, Zmynd8, Nat14, Pthlh, Ppp2r5d, Phactr1, Cpne9, Necab2, Slc8a3, Entpd2, Gnb5, Ankrd35, Cnr1, Sftpc,
Nup35, Inka2, Sh3rf2, Arid3b, Hapln2, Fam110b, Lpcat4, Cacng4, Mageb4, Gpr83, Ppp4r4, Gpr153, Tmem114, Map3k14, Vdr, Baalc, Zmat4, Prdx6, Gpr37l1, Slc18a3, Ddx11, Nomo1, Inf2, Id4, Cyp46a1,
Pitpnm2, Bcan, Itpka, Usp2, Phex, Tlcd1

Study: GSE26317
